Organism: Homo sapiens
Source: Enrichr library LINCS L1000 Chem Pert
Set type: genes differentially expressed after treatment with a drug or compound
Resource: https://clue.io/

Up-regulated or higher (35):
ACTL7A, ADAR, ADH5, ALDH1B1, ALPK3, APBA1, ARID1A, ASAH1, BIRC3, BTF3P11, C2CD2L, C6orf15, CACNB1, CARMIL1, CCDC25, CLCA2, CTRB2, CTTN, CUL5, DKFZP434A062, DPY19L2P2, FAM53B, FPGS, FRS2, GYG2,
KIAA0753, KNOP1, LDB3, MAP4K5, PNOC, PPP1R17, PSEN1, TAF7L, ZNF821, ZNF862

Down-regulated or lower (31):
- ZMIZ1 (zinc finger MIZ-type containing 1)
- ACO2 (aconitase 2)
- DNTTIP2 (deoxynucleotidyltransferase terminal interacting protein 2)
- KCNJ12 (potassium inwardly rectifying channel subfamily J member 12)
- AVEN (apoptosis and caspase activation inhibitor)
- PPP2R5A (protein phosphatase 2 regulatory subunit B'alpha)
- CD44 (CD44 molecule (IN blood group))
- DIPK2B (divergent protein kinase domain 2B)
- JADE2 (jade family PHD finger 2)
- KRIT1 (KRIT1 ankyrin repeat containing)
- HUNK (hormonally up-regulated Neu-associated kinase)
- ENO1 (enolase 1)
- LINC00115 (long independently transcribed non-coding RNA 115)
- CASP10 (caspase 10)
- ARHGDIA (Rho GDP dissociation inhibitor alpha)
- IL16 (interleukin 16)
- PMVK (phosphomevalonate kinase)
- HUS1 (HUS1 checkpoint clamp component)
- FGA (fibrinogen alpha chain)
- HNRNPF (heterogeneous nuclear ribonucleoprotein F)
- ITGA2B (integrin subunit alpha 2b)
- TUBB6 (tubulin beta 6 class V)
- RAP2A (RAP2A, member of RAS oncogene family)
- HCG4B (HLA complex group 4B)
- OAT (ornithine aminotransferase)
- CDC45 (cell division cycle 45)
- CDC14B (cell division cycle 14B)
- NHLRC2 (NHL repeat containing 2)
- KAZALD1 (Kazal type serine peptidase inhibitor domain 1)
- FOS (Fos proto-oncogene, AP-1 transcription factor subunit)
- ASGR1 (asialoglycoprotein receptor 1)

Set: CPC009 MCF7 6H-BRD-K65242613-10.0
